Gene set: BRD-K67006628
Species: Homo sapiens
Database: Harmonizome dataset LINCS L1000 CMAP Chemical Perturbation Consensus Signatures
Set type: small molecule perturbation
Association: gene-small molecule associations by differential expression of gene following small molecule perturbation
Measurement: gene expression by L1000 assay

Increased expression (3):
- E2F2 (E2F transcription factor 2)
- CDC25B (cell division cycle 25B)
- EPHB2 (EPH receptor B2)

Decreased expression (4):
DNM1L, PFKL, SUV39H1, CASP10
